Organism: Homo sapiens
Source: Enrichr library HDSigDB Human 2021
Set type: gene signatures collected for Huntington's disease research
Resource: https://www.hdinhd.org/

Genes (25):
ALDOC, ATP2A3, CA8, FAM107B, HOMER3, IGFBP5, INPP5A, ITPR1, KALRN, KCNMA1, NPTX1, NSG1, PCP4, PPP1R17, PRL, PTPN22, PVALB, RGS8, SLC1A6, SPTBN2, SYCP1, TMEM119, WASHC2A, WASHC2C, XIST

Set: Genes Down-Regulated In NLS144 Changed Genes In Cerebellum Of 10 Mon S46 HD Mice GSE3248
Study: GSE3248
